Organism: Homo sapiens
Source: Harmonizome dataset Tahoe Therapeutics Tahoe 100M Perturbation Atlas
Set type: drug perturbation
Association: gene-drug perturbation associations by differential expression of gene following drug perturbation
Measurement: gene expression by RNA-seq

Increased expression (100):
- ADGRG6 (adhesion G protein-coupled receptor G6)
- RBPJ (recombination signal binding protein for immunoglobulin kappa J region)
- GAPDH (glyceraldehyde-3-phosphate dehydrogenase)
- NUP58 (nucleoporin 58)
- ERO1A (endoplasmic reticulum oxidoreductase 1 alpha)
- GBE1 (1,4-alpha-glucan branching enzyme 1)
- ZNF292 (zinc finger protein 292)
- SEMA3D (semaphorin 3D)
- EGLN1 (egl-9 family hypoxia inducible factor 1)
- JMJD1C (jumonji domain containing 1C)
- TOX (thymocyte selection associated high mobility group box)
- DNAJC1 (DnaJ heat shock protein family (Hsp40) member C1)
- ARID2 (AT-rich interaction domain 2)
- KMT2C (lysine methyltransferase 2C)
- EEF2 (eukaryotic translation elongation factor 2)
- EGR1 (early growth response 1)
- EEF1G (eukaryotic translation elongation factor 1 gamma)
- RTN4 (reticulon 4)
- UBA6 (ubiquitin like modifier activating enzyme 6)
- NGLY1 (N-glycanase 1)
- KHDRBS1 (KH RNA binding domain containing, signal transduction associated 1)
- PIAS2 (protein inhibitor of activated STAT 2)
- QKI (QKI, KH domain containing RNA binding)
- COL5A2 (collagen type V alpha 2 chain)
- SCAF11 (SR-related CTD associated factor 11)
- P4HA1 (prolyl 4-hydroxylase subunit alpha 1)
- SLF1 (SMC5/6 complex localization factor 1)
- PDK3 (pyruvate dehydrogenase kinase 3)
- RLF (RLF zinc finger)
- TMEM41B (transmembrane protein 41B)
- MATR3 (matrin 3)
- KDM1A (lysine demethylase 1A)
- RPL4 (ribosomal protein L4)
- RAPGEF2 (Rap guanine nucleotide exchange factor 2)
- MIMS1 (mitochondrial inner membrane structural 1)
- MED13L (mediator complex subunit 13L)
- LDHA (lactate dehydrogenase A)
- ATRN (attractin)
- BTAF1 (B-TFIID TATA-box binding protein associated factor 1)
- ZMYM2 (zinc finger MYM-type containing 2)
- PTCH1 (patched 1)
- KDM6A (lysine demethylase 6A)
- NR2F1 (nuclear receptor subfamily 2 group F member 1)
- PPP2R2A (protein phosphatase 2 regulatory subunit Balpha)
- FNBP1L (formin binding protein 1 like)
- RAP1B (RAP1B, member of RAS oncogene family)
- SREBF2 (sterol regulatory element binding transcription factor 2)
- KIF5B (kinesin family member 5B)
- SEPTIN7 (septin 7)
- PHIP (PHIP subunit of CUL4-Ring ligase complex)
- KDM3A (lysine demethylase 3A)
- XPO1 (exportin 1)
- USP9X (ubiquitin specific peptidase 9 X-linked)
- TPD52 (tumor protein D52)
- PGK1 (phosphoglycerate kinase 1)
- MXI1 (MAX interactor 1, dimerization protein)
- MAP3K2 (mitogen-activated protein kinase kinase kinase 2)
- ADNP (activity dependent neuroprotector homeobox)
- FAM162A (family with sequence similarity 162 member A)
- WSB1 (WD repeat and SOCS box containing 1)
- UBE2K (ubiquitin conjugating enzyme E2 K)
- WDR45B (WD repeat domain 45B)
- MLLT10 (MLLT10 histone lysine methyltransferase DOT1L cofactor)
- SSBP2 (single stranded DNA binding protein 2)
- USP3 (ubiquitin specific peptidase 3)
- BMPR2 (bone morphogenetic protein receptor type 2)
- RNF145 (ring finger protein 145)
- VEZT (vezatin, adherens junctions transmembrane protein)
- DDHD1 (DDHD domain containing 1)
- NCKAP1 (NCK associated protein 1)
- ARFGEF3 (ARFGEF family member 3)
- BNIP3L (BCL2 interacting protein 3 like)
- SHROOM3 (shroom family member 3)
- MAP1LC3B (microtubule associated protein 1 light chain 3 beta)
- RAB6A (RAB6A, member RAS oncogene family)
- RYBP (RING1 and YY1 binding protein)
- CDC73 (cell division cycle 73)
- MED14 (mediator complex subunit 14)
- MEF2A (myocyte enhancer factor 2A)
- CABIN1 (calcineurin binding protein 1)
- PUM2 (pumilio RNA binding family member 2)
- PFKFB3 (6-phosphofructo-2-kinase/fructose-2,6-biphosphatase 3)
- WAC (WW domain containing adaptor with coiled-coil)
- PTTG1IP (PTTG1 interacting protein)
- PAFAH1B1 (platelet activating factor acetylhydrolase 1b regulatory subunit 1)
- CHD7 (chromodomain helicase DNA binding protein 7)
- HACD3 (3-hydroxyacyl-CoA dehydratase 3)
- HACE1 (HECT domain and ankyrin repeat containing E3 ubiquitin protein ligase 1)
- NFIA (nuclear factor I A)
- ZFP36L1 (ZFP36 like 1 zinc finger CCCH-type)
- ADAM9 (ADAM metallopeptidase domain 9)
- EIF4G2 (eukaryotic translation initiation factor 4 gamma 2)
- ZFP64 (ZFP64 zinc finger protein)
- ZFR (zinc finger RNA binding protein)
- LRRC1 (leucine rich repeat containing 1)
- GNAQ (G protein subunit alpha q)
- TET2 (tet methylcytosine dioxygenase 2)
- TAB2 (TGF-beta activated kinase 1 (MAP3K7) binding protein 2)
- SPRED2 (sprouty related EVH1 domain containing 2)
- TBK1 (TANK binding kinase 1)

Decreased expression (100):
SLIT2, ERBB4, CTNNA2, TENM3, CTNNA3, NEBL, HSP90B1, NPAS3, IMMP2L, DENND1A, EIF4G3, RAD51B, HSPA5, HSP90AA1, DSCAM, ARHGAP32, TRIO, HNRNPA2B1, AGAP1, RCC1, TBC1D22A, OSBPL10, CADM2, EXOC4, MTHFD1L,
FMNL2, HNRNPH1, NR6A1, CDH18, UBE3C, TAS2R14, CCDC138, ASPH, AEBP2, INTS6, MSH4, TMSB10, LARS1, HDAC4, DOCK1, ATM, ZCCHC7, VTI1A, BABAM2, CANX, VCL, ARHGEF10, APBB2, MLIP, HSPD1,
ZNF407, TPT1, TBC1D5, ZBTB20, CELF2, RPL38, IARS1, FN1, VIM, WLS, MT2A, HLA-B, FNDC3B, LRPPRC, TOM1L2, PRICKLE1, RPTOR, RPL23, AGO2, ATP9A, ATP11A, TMEM178B, RPS21, MCTP1, DCBLD2,
RPS19, RPS27A, HMGA2, MACF1, TIAM2, APTX, FLNB, PPP6R3, SPIDR, PTPRG, RIGI, SMYD3, SNX14, LARP4B, PITPNC1, RABGAP1L, TRAF3, ZMYM4, ADARB1, HERC4, CTBP2, ITSN1, DIAPH2, ANKRD11, FBXL17

Gene set: Glycyrrhizic acid_C-33 A
Glycyrrhizic acid perturbation in C-33 A cell line (Tahoe Therapeutics)
